Organism: Homo sapiens
Source: Harmonizome dataset LINCS L1000 CMAP Signatures of Differentially Expressed Genes for Small Molecules
Set type: small molecule perturbation
Association: gene-small molecule associations by differential expression of gene following small molecule perturbation
Measurement: gene expression by L1000 assay

Increased expression (58):
GNA14, FN1, SERPINE1, VCAN, LAMC2, DENND2D, ARID5B, BMP4, ARG1, CD14, CPE, SULF1, RBP1, CHN1, FILIP1L, ADGRL2, CPT1A, MARCKS, KIZ, MFAP5, TNS3, OSBPL10, AZGP1, RAB4A, ASS1,
CEBPD, MGP, GPX2, DKK3, NR4A2, UQCRB, S100A8, KRT23, DEFB1, PTGIS, CSTA, SERPINF1, SELENOP, PRDX2, IGL, SYT1, MXRA5, COX7A1, FNBP1, 1060P11.3, SERPINA3, RAP1GAP, SEMA3C, NPDC1, MTSS1,
PDGFC, ITIH5, AMIGO2, S100A9, ITGAV, CRABP2, CITED2, ROBO1

Decreased expression (33):
- AQP3 (aquaporin 3 (Gill blood group))
- BNIP3 (BCL2 interacting protein 3)
- CDC25A (cell division cycle 25A)
- CDC6 (cell division cycle 6)
- CDK2 (cyclin dependent kinase 2)
- DDIT4 (DNA damage inducible transcript 4)
- DTL (denticleless E3 ubiquitin protein ligase adapter)
- EMP3 (epithelial membrane protein 3 (MAM blood group))
- FABP5 (fatty acid binding protein 5)
- FEN1 (flap structure-specific endonuclease 1)
- GINS1 (GINS complex subunit 1)
- GINS2 (GINS complex subunit 2)
- HELLS (helicase, lymphoid specific)
- HK2 (hexokinase 2)
- IMPA2 (inositol monophosphatase 2)
- KCNJ15 (potassium inwardly rectifying channel subfamily J member 15)
- KIF20A (kinesin family member 20A)
- LMNB1 (lamin B1)
- MCM10 (minichromosome maintenance 10 replication initiation factor)
- MCM2 (minichromosome maintenance complex component 2)
- MCM3 (minichromosome maintenance complex component 3)
- MLLT11 (MLLT11 transcription factor 7 cofactor)
- OPN3 (opsin 3)
- POLE2 (DNA polymerase epsilon 2, accessory subunit)
- PSPH (phosphoserine phosphatase)
- RRM1 (ribonucleotide reductase catalytic subunit M1)
- SHCBP1 (SHC binding and spindle associated 1)
- SLC16A3 (solute carrier family 16 member 3)
- SPATS2L (spermatogenesis associated serine rich 2 like)
- SRGN (serglycin)
- TIMELESS (timeless circadian regulator)
- TYMS (thymidylate synthetase)
- VEGFA (vascular endothelial growth factor A)

Gene list: BRD-K94012289_OSI-027_HS578T_24_h_0.37_um
